Gene list: CPC004 HA1E 24H-menadione-10.0
Species: Homo sapiens
Database: Enrichr library LINCS L1000 Chem Pert
Set type: genes differentially expressed after treatment with a drug or compound
Resource: https://clue.io/

Up-regulated or higher (88):
- ABHD4 (abhydrolase domain containing 4, N-acyl phospholipase B)
- ADAM23 (ADAM metallopeptidase domain 23)
- ADAMTS7 (ADAM metallopeptidase with thrombospondin type 1 motif 7)
- AGER (advanced glycosylation end-product specific receptor)
- AKAP13 (A-kinase anchoring protein 13)
- AMDHD2 (amidohydrolase domain containing 2)
- AP2S1 (adaptor related protein complex 2 subunit sigma 1)
- APEH (acylaminoacyl-peptide hydrolase)
- APOE (apolipoprotein E)
- ARL4A (ARF like GTPase 4A)
- ASB4 (ankyrin repeat and SOCS box containing 4)
- ASRGL1 (asparaginase and isoaspartyl peptidase 1)
- ATF1 (activating transcription factor 1)
- ATP2B2 (ATPase plasma membrane Ca2+ transporting 2)
- AURKA (aurora kinase A)
- CA4 (carbonic anhydrase 4)
- CALU (calumenin)
- CANT1 (calcium activated nucleotidase 1)
- CASP1 (caspase 1)
- CCL25 (C-C motif chemokine ligand 25)
- CDH3 (cadherin 3)
- CDHR1 (cadherin related family member 1)
- CEP97 (centrosomal protein 97)
- CFH (complement factor H)
- CTF1 (cardiotrophin 1)
- CTRB2 (chymotrypsinogen B2)
- CYLD (CYLD lysine 63 deubiquitinase)
- DDB2 (damage specific DNA binding protein 2)
- DDIT4 (DNA damage inducible transcript 4)
- DGAT1 (diacylglycerol O-acyltransferase 1)
- DLEC1 (DLEC1 cilia and flagella associated protein)
- DPM2 (dolichyl-phosphate mannosyltransferase subunit 2, regulatory)
- DTNB (dystrobrevin beta)
- DYNLT3 (dynein light chain Tctex-type 3)
- EDA (ectodysplasin A)
- EIF3A (eukaryotic translation initiation factor 3 subunit A)
- ELAVL2 (ELAV like RNA binding protein 2)
- ENC1 (ectodermal-neural cortex 1)
- EPS8 (EGFR pathway substrate 8, signaling adaptor)
- ERLIN1 (ER lipid raft associated 1)
- FAM149B1 (family with sequence similarity 149 member B1)
- FAM171A1 (family with sequence similarity 171 member A1)
- FAM234B (family with sequence similarity 234 member B)
- FOXC2 (forkhead box C2)
- GDF10 (growth differentiation factor 10)
- GTF3C2 (general transcription factor IIIC subunit 2)
- GYS1 (glycogen synthase 1)
- HDAC6 (histone deacetylase 6)
- HNRNPH3 (heterogeneous nuclear ribonucleoprotein H3)
- HSPH1 (heat shock protein family H (Hsp110) member 1)
- HTR2C (5-hydroxytryptamine receptor 2C)
- HTR3A (5-hydroxytryptamine receptor 3A)
- IGHM (immunoglobulin heavy constant mu)
- IL16 (interleukin 16)
- IMPG1 (interphotoreceptor matrix proteoglycan 1)
- ITGA2B (integrin subunit alpha 2b)
- ITGB3 (integrin subunit beta 3)
- KCNH6 (potassium voltage-gated channel subfamily H member 6)
- L1CAM (L1 cell adhesion molecule)
- LINC01565 (long independently transcribed non-coding RNA 1565)
- LOX (lysyl oxidase)
- LSM14A (LSM14A mRNA processing body assembly factor)
- MAPRE3 (microtubule associated protein RP/EB family member 3)
- MELK (maternal embryonic leucine zipper kinase)
- MVB12B (multivesicular body subunit 12B)
- NPBWR2 (neuropeptides B and W receptor 2)
- NPDC1 (neural proliferation, differentiation and control 1)
- NR0B1 (nuclear receptor subfamily 0 group B member 1)
- NR0B2 (nuclear receptor subfamily 0 group B member 2)
- NR2F6 (nuclear receptor subfamily 2 group F member 6)
- NREP (neuronal regeneration related protein)
- OSGIN1 (oxidative stress induced growth inhibitor 1)
- OXSR1 (oxidative stress responsive kinase 1)
- PLCB3 (phospholipase C beta 3)
- PLPBP (pyridoxal phosphate binding protein)
- PMM2 (phosphomannomutase 2)
- PMP22 (peripheral myelin protein 22)
- PNLIPRP2 (pancreatic lipase related protein 2 (gene/pseudogene))
- PPP2R5D (protein phosphatase 2 regulatory subunit B'delta)
- PRKD3 (protein kinase D3)
- PTK2B (protein tyrosine kinase 2 beta)
- SLC27A3 (solute carrier family 27 member 3)
- SMC1A (structural maintenance of chromosomes 1A)
- ST3GAL6 (ST3 beta-galactoside alpha-2,3-sialyltransferase 6)
- SYNGR3 (synaptogyrin 3)
- UBE2C (ubiquitin conjugating enzyme E2 C)
- WASHC3 (WASH complex subunit 3)
- WSB1 (WD repeat and SOCS box containing 1)

Down-regulated or lower (136):
NRCAM, CTDSP1, KYAT3, ARID5B, SLC2A6, CTDP1, CAPRIN1, BLNK, CCNH, CD36, DDAH1, CDKL3, NPR2, DCAF11, CALM1, BIRC2, GRIP2, CDC42EP1, FNDC4, FLAD1, MIR9-1HG, NOTCH1, CDKN2D, GYG2, CROCCP3,
DENR, GADD45B, EPB41L1, ERAL1, ABLIM1, POP4, TSPAN3, RADX, CGREF1, CLTA, ARPP19, XBP1, EIF3M, TMCO1, AP3D1, BRD4, C14orf93, CIB2, EPM2A, NKAPD1, COQ8A, CBFA2T2, PSMC4, ARMH3, GTF2H3,
ARHGAP32, GNG5, GPR18, TMEM230, CD24, ADAM18, APC2, BCL2A1, CLEC7A, HMGCS1, HESX1, CA12, SPAG7, ABCC6, DHX9, EFHD1, CR2, CIZ1, DAAM2, PCDHA10, EIF5A, DCAF8, CACNB1, DSG2, NUP133,
DAG1, NET1, BTF3, ETF1, DKK3, ALPL, PXN, AGRN, ETV6, EPS8L2, CPA2, DIDO1, GRN, MCUR1, DDR1, P4HA2, CUL4B, CD6, CCL18, ATF7IP, TIPARP, LPCAT4, TEFM, RGS2, IL27RA,
NAXD, ASPH, COCH, BUB1, IKBKB, BLOC1S1, KLK13, MYO10, CCDC92, POU3F2, ACADL, CALR, CAND2, TCAF1, SNX6, ADCY2, COPS8, AKAP13, ARHGAP11A, GATD3, CD7, PPID, DCK, HBB, AKT1,
OXCT1, NUCB1, ELAVL4, CDH4, ARHGAP33, ZNF132, EYA2, FDFT1, CFP, ODR4, COLGALT2
